K562 ANACARDIC ACID 1ΜM 24H
Homo sapiens, Enrichr library Sciplex Drug Perturbation Signatures 2025

Set type: genes differentially expressed after treatment with a drug or compound
Resource: https://jaspar.elixir.no/

Up-regulated or higher (499):
ZNF609, REEP5, ATP2A2, RAD51B, HACD3, CCDC136, PRRC2B, NRM, EIF5B, CDKAL1, SMPD4, HPGD, MITF, EXTL2, CLEC16A, CEP350, CUTA, ACTG1, BLTP2, USP49, HM13, NEMP1, ZC3H18, PHLPP1, BLM,
KIAA1958, FAF2, PTPRA, PIGU, NUP188, CALR, CAMKMT, CDC27, CMSS1, LYN, WDSUB1, FOXP1, RNASE3, SNX25, SGMS1, ST6GALNAC1, SLTM, NCOA2, COPB1, LSR, HOMER1, LSG1, RAD51C, DCTN2, NCOA4,
MAP4K3, R3HDM2, SSBP2, SORT1, EGLN3, RPS6KC1, ACOT8, KPNA5, CNOT6L, KIF13A, MAPK1IP1L, PAFAH1B2, MAP3K1, CENPK, BCL2L13, DNMT1, MOSMO, NKTR, RSRC1, CYFIP1, ZEB2, KPNA4, IPO11, EXO1, ECI1,
ZMAT3, PIGL, PCDH9, TPX2, ARIH1, TAOK3, SNX8, TRIM24, HNRNPR, TRAP1, PSMD2, STT3B, NFIA, ARHGAP21, CALN1, SPTA1, KHDC4, F11R, ICA1, SLC35D4, SBNO1, HDLBP, HMBOX1, RNASEH1, NR6A1,
RBMX, TMBIM6, MARCHF3, ZMPSTE24, ZNF217, RBM14-RBM4, GOSR1, CYBA, ZNF24, SLC25A12, HERC1, ZNF586, DYM, RBM10, LIMK2, PRC1, KCNQ5, CLNS1A, TTBK2, SLC43A3, IFT172, SYNCRIP, AMBRA1, CCNI, ZNF169,
ANAPC7, SMG1, PACS1, RICTOR, ZNF800, CSDE1, EIF2B3, NUP35, CAVIN1, TNPO2, SLC25A37, CCDC88A, DNAJC1, ITGB3BP, HUWE1, EYA3, SETX, ALG5, ZNF518A, CREB1, EIF3K, RTTN, RPS15A, ZCCHC7, ASH1L,
NSMCE2, SMAD3, USP34, CMTR2, SLC35B4, MSL2, FXYD5, ICAM1, FBXW7, VCF1, SETD5, FKBP14, TRIM25, NIPBL, FARS2, ZNF850, SRFBP1, PLA2G12A, KPNA3, TRA2B, CARM1, SAMD1, KAT6A, RPS6KA3, SLCO2B1,
PTPN7, TMEM41A, LMNB2, LAPTM4B, PRKDC, SF3A2, TTC17, GRB2, RNPS1, TMEM116, NOL10, GDNF, PTPRJ, TXNDC12, DNAJC11, PSMA1, ARHGAP1, CDYL, PGAP2, IL6ST, FRRS1, OSBP, CHD1, RPL5, TOR1AIP2,
TCP1, ARID3A, RGS10, ELL2, ATXN2, BCOR, ALPK1, RPL10A, DOCK2, NPAT, AHCYL1, TYW1B, SAMD4A, RSRC2, SIN3A, ASPH, WDR20, ORC3, POGLUT3, MAPK1, PDAP1, TMPO, TLK1, GATAD2A, CCT4,
TCF7L2, MTFMT, RPSA, LDHA, MKI67, ARHGAP6, LUZP1, GSE1, ANKRD11, CENPP, ATP5F1E, PFN1, CAPZA1, ZZZ3, PHTF1, GALNT10, EIF3E, AHI1, RABEP2, DARS1, MTDH, HAT1, BSG, SMURF2, ASAH1,
ACER3, CAB39, PDLIM5, PURA, CSNK2A2, RITA1, TXNRD2, RSF1, AGPAT3, MTF2, NRDE2, H2AZ1, CENPF, SLC7A1, INTS2, NFATC2IP, MYO3B, RPL15, SAE1, EIF3B, MBNL1, TBCA, SNRPA, SELENOI, PPP1R12A,
HNRNPA2B1, RPLP1, TBCE, UBR4, UVRAG, CLYBL, HIPK3, PIGB, PDPR, REV1, SORCS1, ZNF562, FAF1, GRAP2, NSD3, RFWD3, TCF12, MGAT5, MACROH2A1, HIBADH, RC3H1, TACC1, NPIPB4, DNAH14, P4HB,
PCLAF, MYO19, CHST11, AIRIM, METTL2A, DDX56, TERF2, FBXO11, CAPN15, TRPM7, NFE2L1, MBOAT1, HEXA, RASSF3, SPATS2, SMC3, UBR5, CNN2, NSRP1, RFX7, RORA, PCED1B, ZFR, IQGAP1, ARHGAP24,
RSL1D1, PRMT7, FLNA, AFG2A, SRPK2, CUX1, ICE2, STXBP5, EP300, TTC7A, LHFPL2, DENND4A, KDM4B, TNPO3, NIBAN1, CLOCK, CDC45, NPLOC4, TNFAIP8, DEPDC5, BCL7A, PTBP1, BLMH, ILRUN, AP1S2,
RANBP2, STAT5A, PRDX5, SMC4, IGF2BP2, PHTF2, SIK3, SQSTM1, RPL23, ALG8, FSCN1, TSPAN5, KMT2A, NVL, CD46, AGAP1, THOC2, PIK3R4, RPL39, B4GALT5, GNPAT, CFDP1, SORBS1, GABPB1, PMM2,
XRCC5, EXOC4, SCD, SKA2, THADA, RPL18, PPP1R12B, GTF2I, KRT8, ZFP36L1, SYCP2L, KDM5B, TFF1, DCUN1D1, CTTN, IKZF1, MZT2A, GATAD1, THOC7, BRIP1, UIMC1, KATNIP, MAN1A2, TXNRD1, HDAC4,
ETFA, DYNC2I1, UTRN, KLHL36, BDP1, SLC71A2, RDH13, XPR1, MTA3, ZFAND6, THOC1, UPF1, LUC7L, MMS19, SLC25A25, RPL13A, FAM13A, MARK2, RPS5, MIA3, EDARADD, FHIT, NUP62, TMEM164, RAB31,
GAPVD1, RBM39, RNF10, TMOD3, ATAD3B, KANSL1, CCDC7, STIL, CPSF1, COBLL1, SASH1, PAN3, ATAD2, APLP2, MED23, MRPL41, SERBP1, PROC, IQCB1, MYL4, PPP2R2D, ARHGEF3, RPL32, POLE, WBP11,
MTG2, LIMS1, PLEC, UBE3A, NMU, PIK3C2A, PLAGL1, HSPA5, EEF2, RPS6KA5, GPHN, SLC20A1, DDX10, FDPS, CPPED1, RNGTT, UBE2E1, RRP1B, SSH2, NOL8, TBC1D15, MLXIP, TTI1, ABCC1, UBE2E3,
SRRM2, FBXO22, KLHL22, PMPCA, SPG11, NBAS, JAK1, FOSL1, MAP4, DENND6A, ASXL1, KIFAP3, HNRNPM, ARIH2, CLPTM1, SEPTIN6, CLSPN, NCOA6, ANAPC5, PIAS1, PRRC2C, BPTF, ZNF100, ATE1

Down-regulated or lower (499):
MYB LDLR CIZ1 INSIG1 RPL22 PPARD STAT3 PABPC1 AAK1 TAX1BP1 GTF2B ZNF638 TRPC4AP DLG1 CTR9 EML4 PTGES2 AIG1 USP3 NPM1 PIP5K1C CDC42BPA CTPS1 APOLD1 DIS3L2
CSE1L ACAP2 TALDO1 WASF2 RPL8 PRKCSH ATG2B CTNND1 EFHC1 PPME1 MRTFA MARK3 DDX41 CTDSPL2 RHOBTB3 MPZL1 HP1BP3 ABL1 PPA1 CFH POLG2 NUP160 HIVEP1 ZRANB2 MKLN1
TBL1XR1 TRIM56 SFMBT2 CERT1 SMAP1 ATP2B1 SMYD3 AP3B1 KIF14 ALDH18A1 KMT2C HBG1 PDE4D TMEM161B ADAMTS14 BRD8 ZNF280B CLSTN1 ADGRB3 TAF1D DHCR7 TNRC6A PPM1G GGT7 MIPOL1
ZDHHC20 B3GALNT2 KLHDC10 GNPDA1 OTUD5 DOCK11 PPP2R5C PPIP5K2 RLF WSB1 NCAPD2 CLIC1 KNTC1 GALNT2 RABGAP1L RPS8 NIPA1 GPHRA EMP3 HBZ PARP4 CEP85L AHCYL2 MIB1 NBR1
KLHL23 MACF1 PHKB SNRNP40 ZBTB38 LSM14A TAF3 RIPOR3 AGFG1 TUBD1 SLC25A3 D2HGDH ELOC RFX3 XPO4 ZKSCAN1 RNF216 ERBIN FDFT1 TRAPPC9 RAD9A CD59 TTC7B AP3D1 SUZ12
PSMA3 VPS13C DNMT3B TTC28 HPCAL1 DIAPH3 NRDC DNASE1 TLN1 ENO1 LRP10 TSC22D2 SETDB1 PRPF38B LRRC61 MECR ACO2 EPB41L2 PUM3 ESYT2 GNB1L VPS35 ARPC2 EPC2 METAP1
ABHD2 PSME4 TARBP1 GIPR SERTAD2 ITFG2 ARL15 TGFB1 AKAP9 VRK1 SLC25A17 WDR48 AOPEP CD55 ENPP3 INTS6 RNF168 SPAST MYH9 ELP2 BTBD1 GPR158 IGF2BP1 ERP44 RCC1L
TFCP2 TOGARAM1 EIF4G3 VGLL4 MACO1 HSPA4 PLCB1 ZMYM5 CAPRIN1 RMND1 NLRP1 SRGN STRN3 H2AZ2 DNAH8 UBE3C HSPA9 COG5 RPL11 IGF2BP3 GGNBP2 PANK3 ACTR3 RPS2 PGK1
ZNF451 NQO2 ZFAND3 ANKIB1 BRAF EEFSEC TENM1 EIF2S3 UTP6 ECE1 SKIC3 TGOLN2 IMMP2L RBL1 ANKRD13C EXT1 HERC4 UPF3B CELF2 EIF2AK1 VPS13A PHF20 NFX1 TNIK TMSB10
RPL38 MAVS SNW1 SND1 PDCD6IP MRPL13 HNRNPF MRRF SH2B3 GALNT5 TFR2 TOPBP1 PDE3B CTBP2 HNRNPU SDCCAG8 NEK7 CCDC57 ANO10 KDM5A PPP2R5A ETF1 MYO1D VARS1 SLC44A2
FARP2 RNF217 KIFC3 PSMC2 RPS19 KIF23 NDC1 NSD2 AGO1 CTCFL SLC25A13 GULP1 RNF24 DHDDS PNISR TGFBR1 CEPT1 AK1 SLC38A10 TMEM165 COXFA4 CALU LARP1B TFRC PLD3
USP20 CSNK1G2 CADM2 SH3BP5 AMFR SATB2 PKM SUSD1 TRAPPC8 NOP58 NDUFAF6 ASPM BRD2 TIAM2 DHX15 PTGFRN GOLGA4 TAF1 ELOF1 ABCB8 PRPF3 USP32 GOLGA3 SEC31A PLCL1
USP47 GDI2 AGPAT5 URI1 PKNOX1 MAP3K14 BHLHE40 GATAD2B KDELR1 LMNB1 PPP1R21 ATAD3A RYBP MOB1B CRKL MRE11 LARP1 NAT10 RHAG CDK13 IL10RB ADGRV1 PPP3CC NIPSNAP2 AGO2
LOC112694756 XKR3 NALF1 VCP PSMD13 EHMT1 GALNT15 POTEF DYNC1H1 HMGCS1 G3BP1 RALGAPB CREBBP GPC5 RHEB SIL1 PIAS2 SREBF2 FBXO17 PTP4A2 DNA2 GMPR H2BC11 TCF25 ACSL4
PRDX1 RAPGEF1 TUBA1B SLC6A6 MFSD11 RBL2 XPO1 DTNBP1 EIF1 MRPL37 CANX CASS4 MAP3K4 NDUFS4 TCERG1 DCAF6 ARHGAP11B LRRC69 PIK3CA TTC3 SIRAL2 CDR2 NPC1 ZC3HC1 ITFG1
FANCI EZH1 FBXO28 SERPINB6 RCOR3 CERS6 ESRRB CEP57L1 NUP210 BCR SUPT6H TPM3 CPED1 FBXL13 SLC25A21 RBM20 OSBPL9 HSP90B1 BRWD1 MAML2 HBG2 KMT2E ITCH RTN4 YES1
ZNF148 ASAP1 CLASP1 DNAJC9 GATA2 LRIF1 CMTM4 THRAP3 ABHD3 OCIAD1 EPN2 FGFR1OP2 ZNF292 ECPAS GOLGA2 SAFB GPBP1 RFESD WRN PTBP2 ARID4A ETV6 HYCC1 H3C4 MED13L
ZCCHC17 RC3H2 SERP1 USP15 GSK3B EIF5AL1 ANP32B NFE2 CACUL1 STK26 CHD4 SYNJ2 PARK7 FAM222B RPLP0 NONO CDC25C HSP90AB1 DLG5 SLC7A11 CAND1 DLGAP5 NFATC3 POM121C TMEM182
PHF21A CKAP5 INTS1 BZW2 URB1 MEGF8 ABHD5 TMEM181 ACADM SCAF4 VPS13B RPLP2 TCAIM GAB2 TUT4 EPC1 KHDRBS1 KCNK1 LMBR1 PKN2 ST6GAL1 PPIB PRAME GAB3 TOP2A
TBC1D20 MFN1 ACBD6 CNBP CORO1C RAI1 LDHB ATP13A3 SIPA1L1 MCU MYT1 ZMIZ1 TTC27 AKIRIN1 ACSS2 SLC25A16 UBP1 TASOR2 CREB3L1 GART PPM1H NEK1 ATP5F1B SENP7
